Organism: Homo sapiens
Source: Harmonizome dataset LINCS L1000 CMAP Signatures of Differentially Expressed Genes for Small Molecules
Set type: small molecule perturbation
Association: gene-small molecule associations by differential expression of gene following small molecule perturbation
Measurement: gene expression by L1000 assay

Increased expression (26):
- 1060P11.3
- CCN1 (cellular communication network factor 1)
- CCN2 (cellular communication network factor 2)
- COL11A1 (collagen type XI alpha 1 chain)
- CSRP1 (cysteine and glycine rich protein 1)
- CXCL8 (C-X-C motif chemokine ligand 8)
- EGR1 (early growth response 1)
- EGR3 (early growth response 3)
- EMP3 (epithelial membrane protein 3 (MAM blood group))
- GATM (glycine amidinotransferase)
- GSTM3 (glutathione S-transferase mu 3)
- HBB (hemoglobin subunit beta)
- IGFBP7 (insulin like growth factor binding protein 7)
- KIF5C (kinesin family member 5C)
- MEF2C (myocyte enhancer factor 2C)
- POLE2 (DNA polymerase epsilon 2, accessory subunit)
- PPP1R3C (protein phosphatase 1 regulatory subunit 3C)
- RTN1 (reticulon 1)
- SERPINE1 (serpin family E member 1)
- SOX11 (SRY-box transcription factor 11)
- SPP1 (secreted phosphoprotein 1)
- SRGN (serglycin)
- TGFBI (transforming growth factor beta induced)
- TNFSF10 (TNF superfamily member 10)
- UGCG (UDP-glucose ceramide glucosyltransferase)
- ZFP36L1 (ZFP36 like 1 zinc finger CCCH-type)

Decreased expression (34):
RBP4, GNAI1, MUC5B, SATB2, PELI1, SLC39A8, SLC34A2, ATP10B, CADM1, CP, FAM30A, FAM13A, PLS3, IGHM, CLDN10, HMGA2, EML1, JCHAIN, CKB, EPHA3, ABLIM1, PDZK1IP1, EPCAM, COQ8A, DMBT1,
SLCO4A1, IDO1, HLA-DQA1, SLC1A4, SYNGR3, CFB, HLA-DQB1, SLC27A2, COL9A3

Gene list: BRD-U51024685_HG-6-64-01_MCF7_3_h_0.04_um
